# PHF20

Organism: Homo sapiens
Source: Harmonizome dataset CM4AI KOLF21J CRISPRi Gene Perturbation Atlas
Set type: gene perturbation
Association: gene-gene perturbation associations by differential expression of gene A following perturbation of gene B
Measurement: gene expression by RNA-seq

PHD finger protein 20.  (NCBI Entrez Gene Database, 51230)

Increased expression (542):
DLX5, ARL4C, FLRT3, FGF17, SIX3, MEIS2, OAF, DPP10, RGL1, ZNF879, BAHCC1, FZD5, P2RY6, SLC1A2, MEIS1, NR4A3, CRYGN, CYP46A1, MYF6, GNRHR, RSPO3, ZIC4, GREM1, RNF228, POSTN,
CPO, ABCG5, EPHA10, GFRA3, ELFN1, LRRC4C, IER5L, MDGA1, GTF2A1L, DKK1, FBP2, ARHGAP15, MSX2, DLX4, MMP20, KCNAB3, OR56A1, STARD6, UNC13C, MTMR11, RTL1, GATA2, VAX1, KIAA1217, SGK2,
TBC1D3L, EDN1, ADGRF4, EYA4, GREM2, SOST, PRSS22, SAMD11, GPC3, PRAP1, TMEM121, NUDT18, MRC1, TRPM8, CD8A, C8orf74, TNFSF18, PLXNB3, TMIE, SLC23A3, SLC39A2, CCDC38, MUC22, GLIS3, C19orf38,
CD69, CX3CR1, ADH1B, RTN4RL1, EPHB3, SLCO1C1, RAMP3, DDX53, SGCG, FGF3, TTC36, BPIFC, RASGRF1, IRX5, ASCL5, ADAM21, SPAG6, TMPRSS13, TMPRSS12, IL10RA, P2RY13, MMP28, IL2RB, ATP6V0D2, CLEC14A,
DCST2, PODNL1, MAS1, FBN2, PRDM1, CHRNA10, PADI1, H3C13, MOV10L1, PALLD, PNPLA1, PLEK2, PABPC1L2A, ARMC12, FGFBP1, PGLYRP2, S100G, PIWIL3, KCNT1, C1QL3, MC1R, RSPH14, TLR3, NPIPB9, LRRN4CL,
SLC22A8, ATP4B, IHO1, CHCT1, ITPRID1, DIPK1C, CFAP100, PLPP4, CCN6, PLAAT4, GUCY1A1, GNGT2, GPR33, ADGRG3, ZNF441, CATSPERQ, TBX10, ZNF705G, UQCC2, LDHAL6A, SCGN, GIP, OR52H1, RSPH6A, CYP2E1,
HCRTR1, OR2A42, RAX, NOXO1, OR2B6, SLC4A9, SH2D7, TMEM191C, GJB1, CORT, PAX2, CDH6, SLC5A8, CARD14, FCER2, CLIP4, BBS5, IRF5, PCDHB12, TLE4, NKX2-1, PVRIG, ZNF597, ERAS, BLACAT1,
RNF17, PLEKHG7, ELF5, INHBE, LRRD1, SULT1A4, AQP1, MAP3K19, CPA2, MESP1, ILDR2, TFAP2B, A3GALT2, KLK15, ZNF80, COMP, AGAP2, B4GALNT2, EFCC1, RUFY4, PDGFRA, DMTN, BOLL, LHX5, INSM1,
CDH17, MUC19, SHISA8, CBX8, HTR1E, TREH, LYG1, BTNL2, ARR3, ABTB1, KLF1, LMOD2, OR56A3, CH25H, CLIC2, PCDHGA7, RAD21L1, DRD3, ENTPD2, FAM209B, GRIN1, MAPK11, POTEJ, LAMB4, CARNS1,
GOLGA8R, RNF224, PCDH20, C11orf42, SYT5, SLITRK6, SHOX, MC5R, FZD1, PRR15L, SLC24A5, SEZ6L, PCDHAC1, FZD3, LOC102723564, FLRT1, MEDAG, TLE2, TMEM187, SIX6, PCDH7, UBE3D, PITX2, PAX3, FEZF1,
NKAIN3, AUTS2, MARCHF5, ZNF385B, ENC1, ZNF746, ZNF292, IKZF2, PCDH11X, MYO6, POC1B-DUSP6, COL4A2, GLI3, MECOM, SH3RF1, LIMK2, ZNF521, ZNF445, CDH11, RCN1, ABLIM1, NAV2, SPIRE1, EPHA4, GALNT3,
TBX3, SDK2, ZNF83, AP3S1, PTPRF, SLC4A7, AKR1D1, SP8, ZFHX3, ADGRV1, IL1RAPL1, CLDN4, ARHGAP10, RBP2, PRR14, SLC2A12, RGL4, C17orf100, ETNPPL, DLK1, MYO3B, SPON1, OGA, SOBP, REV3L,
SCAPER, SHROOM3, CEMIP2, ATP6V0E1, ELAC1, PIK3C2G, TMPRSS5, SDCBP, PTN, NIPSNAP2, ABCC10, SYNPR, PPARGC1A, CPA6, DIABLO, ZGLP1, FGF4, SAMD14, NEBL, CADM1, ST8SIA6, EPB41, PRTG, NFIA, PAMR1,
FZD8, ANKAR, CNTN4, SLC7A11, PKN1, IRS4, ABL1, HES1, PHIP, MLLT3, ZNF800, MVB12B, TTBK2, CDIP1, TMTC2, SOX5, ZNF503, SLC52A1, C2CD4D, ZFHX4, TBC1D5, KIAA1958, MAP2, PPDPF, PROSER2,
ACER3, SHISA2, ADGRG1, NNT, NCAPG, ERP27, DACH1, SVIL, TIMP2, KLF5, KMT2C, CDH20, TAOK1, AHDC1, MEST, EFNA5, CRTC1, TMEM8B, ITGB8, PTCH1, TMEM54, MYO5B, GYG2, CIPC, SHOC2,
RO60, TMEM47, ADGRL3, CAPN7, NRM, LRIG3, TOR1B, SPMIP5, PRKAR2B, CCND1, MAPK10, NHSL1, PCED1B, SLC7A2, ZNF346, MCCC1, NRG1, TBC1D25, CD72, RIN2, MAF, TRAPPC11, SFR1, IRF6, CFAP57,
QRFPR, CD247, ZFAND3, RBM6, NAV3, TMEM123, C1GALT1, THAP6, RANBP3, STC1, ZSCAN18, DEK, ASAP2, FGF8, SNW1, FBLN1, IKZF5, TNPO2, GNGT1, IQGAP3, NNAT, DOCK8, SAT1, ADGRB3, MCAT,
ARF4, NRCAM, SEMA6D, SHTN1, FAM185A, YLPM1, PTPRM, FGF12, AFF2, IFT81, FST, SLC9A6, SLC6A16, TMEM106B, NEDD9, HAPLN1, PER2, TPBG, PDZRN4, ZNF551, VEGFA, MBOAT2, ID2, NSA2, PDLIM7,
RAB11FIP1, SGPP2, OGDH, GTF3C2, TMTC1, SH3PXD2A, PNMA3, FER1L5, PRICKLE2, PTMS, CNNM3, PRTFDC1, GSN, TENM3, CAMSAP2, H3C7, SEC31B, ARHGAP29, LIMS1, ERBB4, EFS, HMGA2, SORCS2, EIF2A, TMEM39A,
PXDN, TTC39B, COX16, TNC, MORN1, GRIK3, CD2AP, VBP1, SKIDA1, WWOX, KIAA1549L, TCEAL9, ARHGAP21, DNAJC13, ZNF711, SYT7, TRPM3, NDOR1, DHRS7, LBR, RASGEF1B, CMTM4, MAP1LC3B, CDH2, GREB1L,
CPPED1, ACYP1, ZNF804A, EML6, MXRA8, ANKMY1, PAIP1, XRCC2, TP53RK, MCUB, CTXN1, RNLS, FAM110B, PAX7, FOXG1, SMC5, GRIK2, PIEZO1, KDM3A, LEF1, ZBTB17, CLCN1, PCDHB10, GAD1, BGN,
PTPRD, CXCL1, IZUMO1, MSI2, WHRN, KRT19, MBNL2, CCDC50, PTOV1, RB1CC1, NKAIN4, SLC39A8, LIX1, CLASP1, EFNB1, CSNK1G3, PTCHD4

Decreased expression (234):
JARID2, LRRC4B, SMPDL3B, TMEM175, SARDH, CYP2B6, PINLYP, OPRD1, CRY2, PDGFD, CHRM5, PHF20, SCT, CCDC62, PARP3, ZDHHC11B, SYPL2, VWA5B1, RAI2, IL21R, C1QTNF1, CSAG3, MPZL3, ZNF343, AXDND1,
TAC1, NPIPA6, FBRS, RCSD1, CNR1, CD101, SPDYE10, EOLA1, COL12A1, SERTM1, NOL3, LSMEM2, BAG5, CLCN2, CBX7, SAMD13, HK1, MCRS1, RGS19, LDB2, GART, TAP2, ADCY2, DIAPH2, PLK2,
MED27, CDK16, POLR3G, GRID2, ETAA1, LZTS3, CCT3, RABGAP1L, UQCRHL, MAN2A1, PMF1, IFT52, SCARB1, C3, MTMR14, RPS2, AP1M2, SNRPN, BUB1, CBR1, TIGD4, HMSD, PGAM1, TMEM121B, BTN1A1,
CACNG5, TNFSF11, MRPL45, DNMT3B, MBTD1, RPF2, STMN2, BRINP1, GLRX5, SF3A3, PHC1, TRIP4, NEURL1, TXK, GMDS, DLGAP1, DAXX, ELP3, ZNF17, NLGN4X, TMEM151B, ELMO2, HMG20B, ARHGEF10L, USP46,
SLC25A19, MRPL11, MIS18A, CR1, ARHGEF35, TMEM184C, BFSP1, MSH3, RAI14, ABAT, TGFA, RARRES2, PSENEN, CMSS1, RBPMS2, OSBPL10, RNASEH1, UBE3B, NME3, DNAH11, SRM, PRELID1, RRAS2, TMEM138, POU5F1B,
NTS, DHRS11, MPLKIP, BCCIP, SDAD1, RBKS, MLKL, IFIT3, TIGD6, DDX41, AK4, C13orf42, TEAD2, RPS16, MAP3K4, POLR2G, BAG1, UBE2D2, CCDC106, SLC39A14, SCO1, C17orf58, CRYBG3, SPATS2L, VAV3,
TM9SF1, GDE1, TRIOBP, MED11, PSMD1, PTPRN2, ESPN, SYT3, MAP7, VASN, ADORA2B, TRMT10C, ATP6V0A2, ELOF1, FLT1, REXO4, USB1, SH2B1, CYTL1, SRSF7, CDC37, FUS, JADE1, ZNF281, LSM6,
GLB1, ETV4, CPSF4, PALM3, C1QBP, ADARB2, GDF11, UBE2O, LASP1NB, HRH2, SPRYD7, MEAF6, TUBB2B, ADAMTS10, PMAIP1, GOLGA8B, CNN1, SPDYE21, MED26, ZNF549, TAF1, FARSB, SOCS1, ZNF26, RPL10A,
AKIRIN1, CENPK, HTR2C, LINC02610, CPNE9, ADISSP, MRPS12, PPFIBP2, RTN3, SEC61B, EID2B, SH3D19, NME4, MPI, MAP4, PDE3A, UGT8, SHISA9, DNAL4, FBXL16, HPS6, PKHD1, DARS1, CRIP3, FBXO8,
FIZ1, CAMSAP3, PBX4, RPUSD3, ANAPC10, ERMAP, MGAT1, RPL22L1, NUP188
